GSE242290 3 V 6 GLUTATHIONE HUMAN
Homo sapiens, Enrichr library RummaGEO DrugPerturbations 2025

Study: GSE242290
Set type: genes differentially expressed after treatment with a drug or compound
Resource: https://rummageo.com/

Up-regulated or higher (216):
A4GNT, AARS1, ABHD4, ADM2, AHNAK2, AIF1L, AKNA, AKR1C3, ANKRD11, ANO10, ARMC5, ASNS, ASS1, ATF4, ATF5, ATOSA, ATP6V0D1, BARD1, BCAS3, BEST1, BLTP3A, BMP7, CADM1, CARS1, CCDC28A,
CCPG1, CEBPB, CEBPG, CEP57, CES1, CFAP20DC, CHAC1, CHRM3, CLCN5, CLCN7, CLSTN1, CMKLR2, CREG1, CSRNP3, CTNNBIP1, CTSD, CTSF, CYLD, DDIT3, DDIT4, DDR2, DENND2A, DEPP1, DGLUCY, DNASE2,
DSCAM, DSTYK, EIF1, EIF4EBP1, ENO2, ERMN, ERP29, FBXO25, FECH, FLCN, FNIP2, FRY, FTH1, FUZ, FYN, FZD10, GAPDH, GARS1, GOLT1A, GPM6A, GPR75-ASB3, GPRASP2, GPT2, GRB10, GSTP1,
HAND2, HAX1, HERPUD1, HEXA, HGSNAT, HJURP, HLA-DPA1, HLCS, HMGN4, HMOX1, HOXC10, HPS1, HTRA3, IFRD1, IFT52, IMPA2, ING4, INHBE, IQGAP3, ITFG1, ITM2C, JDP2, KBTBD7, KCTD11, KDM3A,
KDM4C, KIAA0586, KLHL22, KLHL24, LAMC3, LIFR, LMNTD1, LMO4, LONP1, LPAR4, LRP11, LRRC1, MAD1L1, MAPK8IP2, MARS1, MICU1, MMD, MPPE1, MPZ, MSL3B, MT1M, NBPF19, NEDD4, NFE2L1, NFE2L2,
NIBAN1, NPC2, NQO1, NUPR1, OVCH2, PADI2, PANX2, PCK2, PDE10A, PEBP1, PEPD, PHGDH, PHYH, PICK1, PIERCE2, PIP4P1, PIR, PLAAT5, PMAIP1, PMM1, POC1A, PSAT1, PSKH1, PSPH, PYCR1,
PYGL, RAPGEF1, RBM47, RBM4B, RETREG2, RGMB, RPS6KA2, RRAGD, RTL6, RXRA, SARS1, SDC3, SEL1L3, SERINC3, SERPINF1, SESN2, SH3KBP1, SHC2, SHISA4, SHMT2, SLC16A3, SLC1A4, SLC1A5, SLC22A9, SLC25A16,
SLC25A40, SLC38A2, SLC6A9, SLC7A1, SLC7A5, SMIM15, SPECC1L, STAT2, STC2, SYNE2, TALDO1, TBL1X, TFE3, TIMELESS, TKT, TMBIM1, TMCC3, TMEM179, TNFRSF1A, TRAF3, TRAIP, TRIB3, TRIM9, TSC22D3, TSPAN12,
TTLL1, UAP1L1, UNC45A, UNC5A, VEGFA, VEGFB, VSIG10, VSIG2, WARS1, YARS1, ZBED3, ZFP90, ZNF260, ZNF449, ZNF585A, ZNF81

Down-regulated or lower (109):
ACTR1A, AGRN, AK2, AMER1, ANP32A, ASMTL, ASTN1, B4GALT5, BAG4, BARX1, BRD3OS, BST2, C11orf24, CACNA2D4, CCDC6, CELF2, CGAS, CHD4, CHRM1, CHST11, CNN3, COA4, COL27A1, CRABP1, CSKMT,
CXCL14, DDX43, DHCR7, ENG, FDFT1, FIP1L1, FLNC, FOLH1, FOXD3, FUBP1, GOPC, HAPLN4, HEXIM1, HMGB3, HMGCS1, HOXD11, ID3, IFI30, IPO4, ITPKA, KLHL13, LDLR, LGI2, LRIG3, LUC7L,
MCL1, METTL21A, MRPS15, MSMO1, MYOCD, NDUFAF8, NEU3, NFE2L3, NKX2-4, NSDHL, NUP88, PCDHB5, PLA2G12B, POLR3E, POLR3G, PPAN-P2RY11, PPID, PPL, PREB, PRPF4, RASL11A, RBM27, RBM6, RDH14, RFX7,
RIPK4, RPRD1A, S100G, SCD, SEC24D, SETD6, SLC18A3, SLC25A22, SLC2A6, SNAPC4, SORD, SQLE, SRSF2, STARD4, STS, SYT12, TAFA4, TAFA5, TCEAL9, THBS2, TMC5, TMEM120B, TMEM65, TNFRSF21, TNMD,
TPCN1, TRIM21, UCP2, WIF1, WT1, ZFR2, ZNF329, ZNF398, ZNF609
